# CPC006 HT29 24H-mln2238-10.0

Organism: Homo sapiens
Source: Enrichr library LINCS L1000 Chem Pert
Set type: genes differentially expressed after treatment with a drug or compound
Resource: https://clue.io/

Up-regulated or higher (175):
CAPN10, CALU, RBPMS, ETV2, DKK3, CFAP68, HIGD2A, CNTN1, CFH, HLF, PSMD9, COX7C, IL17RC, AKIRIN2-AS1, DLEC1, DPM2, LAMB4, ANKRD6, ARHGEF3, PWP1, HFE, HEBP1, ANKRA2, GTF2H2B, TKFC,
PRCP, GRM1, TLCD3A, BTD, ITGB3BP, DDX28, COCH, UBQLN2, ERLIN1, PMM2, HSP90B1, CUL4B, CCL25, AKR1A1, PKP3, TPI1, HSPG2, NREP, ZNF586, KIF5C, MAP3K7, COL11A2, MIA2, ADCYAP1, RER1,
AP1M2, CD244, ANXA2P1, FNBP1, LRRC14, C6orf62, LOXL1, ACSF2, CAPZA2, SLC19A4P, ANKRD10, ZNF16, C11orf71, PTK2B, C1QA, UBE2C, C11ORF48, CAPN11, GTF2H3, BBX, AKR1B1, AP2S1, TBC1D1, MPC2, AASS,
BAP1, ZFAND5, MOG, PPP3CA, CYP46A1, AQP1, FBXL12, ARHGAP28, TAF4, ZKSCAN5, NR3C1, VAV3, ABHD17B, HSPH1, CEP72, MATR3, CCDC106, EPN2, SPEN, CALM3, CREB3L1, JPT2, NOX4, APOE, FSCN1,
CYP11B1, BSPRY, POU3F2, CCHCR1, PNMA2, ANXA2P2, RBMX, TFDP2, DICER1, PHGDH, CACNA1B, BRS3, CCDC25, HNF4G, ASMTL, ITGB6, ACTG1, CHRNA9, RTN3, EDEM3, CLIP1, C1QB, DNAI2, MELK, RABL6,
GRTP1, CTBP1, VWA7, AGO2, RFC2, KXD1, NUSAP1, CPA2, MPIG6B, HLTF, GPR107, PPARG, REG1CP, HIGD1B, DVL1, CEP85, CMAS, CDHR1, CCND3, CHMP1B, TLL2, CLU, REEP5, CENPS, ITGB5,
FAM168B, HNRNPAB, SPACA9, ADH5, C5, ATP5F1D, ARID1A, APMAP, ATG9A, P2RY13, CCDC59, ARHGEF15, FAM131B, HMX1, SH3BP5, NRXN2, SMG7-AS1, ENSA, IQCH, BAHCC1, CEP68, OGG1, DCAF11, COL1A1, CDH15

Down-regulated or lower (229):
ABCC8, ABHD5, ACTB, ACTL7A, ADAM5, ADAMTS2, ADGRB3, ADK, ADRB1, AGGF1, AGXT, AK4, AKR1C1, ALDH6A1, ALDOA, ALX3, AMD1, ANKHD1, ANXA2P3, AP1S1, APAF1, APBB2, APOBEC1, APPBP2, ARF1,
ARHGAP26, ARHGDIB, ARL6IP4, ARMC8, ARPC3, ARPC4, ASB1, ASMT, ASS1, ATP2A3, ATP5MJ, ATP5PD, ATP6V1D, ATRN, ATXN7L1, AURKA, B4GALT1, BBIP1, BBLN, BCAR3, BCL6, BEND5, BLMH, BNIP3L, BTN3A1,
C11orf58, C14orf93, C2, CACNA1I, CACNB1, CACNG2, CALM3, CALU, CAP2, CASKIN2, CCN2, CCT7, CD4, CD7, CD80, CDC16, CDC25A, CDC27, CDK1, CDK19, CDKL5, CEP57, CES3, CHIC2, CHKB,
CHL1, CHRNA5, CHST3, CLEC1B, CLEC5A, CLIC4, CLPP, CMAHP, CNPY2, COASY, COL4A6, COL5A1, COLQ, COPB2, COX7A2, CPNE6, CREBBP, CRYZ, CTAG2, CTNNA1, CTTN, CYP1A1, CYP4F3, DAXX, DEGS1,
DHRS2, DHRS7B, DHX16, DMPK, DNAJC4, DOT1L, DPF2, DTNA, DUSP3, DYNLL1, DZIP3, EFCAB14, EFNA4, EGFR, EGR1, EIF1, ELAVL1, ELF4, ELMO1, EMP1, EPOR, EPRS1, ERBB2, EVA1B, EVX1,
FBXO11, FBXW4P1, FCAR, FERMT2, FEV, FGF2, FGF9, FGFR1, FOLH1, FOXG1, FOXK2, FPGT, FXR1, GABRA4, GAR1, GFI1B, GFPT1, GFRA3, GGA3, GNB1, GOLPH3, GP2, GPATCH3, GPATCH8, GPRC5B,
GPX1, GRB10, GRB14, GRIK3, GRK3, GRM1, GTF2A1, H2AC8, HAND2, HDAC6, HIF1A, HLA-DRA, HNRNPL, IGF2R, IHH, IKBKB, IL6, KCNK15, KDSR, KIF14, KYAT3, LAGE3, LBP, LDHC, LHFPL6,
LRRC41, LSR, MAPKBP1, MGRN1, MISP, MPC1, MRPL15, MSH6, MYL9, NCK2, NENF, NIBAN1, NR1H2, NRAS, NRP1, NRSN2, NT5DC2, OXSM, PAICS, PIK3R4, PIP4K2B, PLCB3, PPP1CA, PPP1R14B, PPP2R5D,
PRKACA, PSMD10, PSME2, PSMG1, PTK2, PUM2, RAB27A, RBM6, RNPS1, RSU1, SATB1, SHB, SHC1, SLC75A1, ST3GAL5, STAT5B, TACC2, TDRD3, TGFBR2, TIMM17B, TJP1, TLE1, TMCO1, TXNL4B, WSB1,
ZC2HC1C, ZNF593, ZNF821, ZNF862
